Organism: Mus musculus
Source: Enrichr library Drug Perturbations from GEO
Set type: genes differentially expressed after treatment with a drug or compound
Resource: http://www.ncbi.nlm.nih.gov/geo/

Up-regulated or higher (223):
Sec13, Rpl7a, St6galnac2, Smim26, Rps27a, Ptma, Tuba1c, Etv4, Mmp11, Ifit2, Ighd, Slc1a4, Lamb3, Pfdn2, Gm15772, Eif3k, Ftl1-ps2, Tpt1, Ppdpf, Ndufb2, Cxcl1, Ifitm3, Rps15a, Rab3b, Slirp,
Cxcl10, Pcolce, Rps18-ps6, Hint1, Cox6c, Prkd2, Rpl22l1, Rpl12-ps1, Prss29, Ankzf1, Cryaa, Rpl34, Trdv2-2, Atg13, Pnp, Mt2, Nicol1, Ifit1, Nxph1, Polr2k, Atp5k-ps1, D17892, Rpl28, Cetn3, Rpl19,
Cd81, Usp14, St3gal2, Rps28, Fmc1, Slc32a1, Scrg1, Irgm2, Invs, H3c14, Mcpt1, Gm2a, Sf3b6, St3gal3, Rpl18, Fntb, Ngef, Omt2b, Atp5mk, Ndufc1, BC100451, Rps19, Eng, Krtap5-1, Rpl41,
Htr3a, Rpl36, Gm10221, Tmem115, Rex1bd, Rps25, Tuba1a, Snrp1c-ps2, Id2, Sdhaf1, Spag7, Jpt1, Tmsb4x, Uqcrq, Rsad2, Tuba1b, Rps2, Dynll1, Ywhag, Atp5mj, AW112010, Uqcc2, Tomm7, Fabp7, Ifi27,
Rps10, Cox7c, Gas5, 1700097N02Rik, Rpl13, Cyc1, Rpl36a, Tnk2, Mrps33, Dpm3, Hk1, Resp18, Setd6, Cops9, Snhg6, Hras, Romo1, Rps27rt, Pdcd5, Tgtp1, Acyp2, Papolb, LOC630855, Cebpd, 2510022D24Rik,
Snrpe, Rpl8, Glyr1, Rplp1, Ndn, Uqcr11, Rps17, Gm7367, Ddit4, Aup1, Nfkb1, Grcc10, Sat1, Rhob, Gstp1, Sod1, B4galt2, Elovl1, Rps16-ps2, Cyp2b19, Slc66a2, Eif1b, Gng5, Rps7, Shkbp1,
Syngr2, Sec61g, Iigp1, Tomm34, Ly9, Gabarap, Aldoa, Rpl27a, Acyp1, Rps26, Ly6a, Ly6h, Gm6570, Gaa, Ptgds, Smdt1, Tyk2, Uqcrc1, Ubqln2, Ndufb9, Gad1, Ccl2, Muc1, Rps3, Oxt,
Eri2, Tcirg1, Serp1, Galnt2, Dnaaf10, Ndufa7, Gapdhs, Basp1, Rps11, Rps5, Rps24, Itm2c, Cox17, Higd2a, Gcdh, Mt3, Sgk1, Gpx4, Tspan7, Rps23, Cmip, Rpl13a, Snrpd2, Rpl23a, Nfkbia,
Gbp2, Epb41l4aos, Napsa, Or6a2, Add1, Itch, Pgrmc1, Kdelr1, Mtfr1l, Rpl14, Ndufa13, Cox7a2, Ms4a1, Ndufa5, Cst3, Tbc1d10a, Micos13, Pstk, Rpl37, Gbp3, Cox7b, Coxfa4, Chrna1

Down-regulated or lower (377):
Txndc5, Spop, Timm17a, Slc25a45, Cxxc1, Rnf38, Kcnq2, Rit2, Hba-a2, Hcn3, Zmynd11, Csnk1a1, Aldoc, Nrsn1, Hdgf, Rnf10, Dpf2, Atp6ap2, Cpsf7, Klc1, Traf2, Ndufv1, Id4, Nlrx1, Grb7,
Zwint, Cog6, Ilrun, Fkbp1a, Kcnma1, Ddx17, Def8, Sptan1, Tex2, Apoe, Cd47, Cyth2, Rbm39, Psmc6, Tspan13, Suclg1, AW549877, Lat, Nsf, Psmb1, Qdpr, Sparcl1, Timp3, Gm4354, Ddx5,
Coro1a, Oga, Eif5, Chtop, Psma6, Inppl1, Cbfb, Impa1, Cggbp1, Gtpbp4, Ccni, Lamp1, Pura, Nab1, Gap43, Meg3, Rab18, Ogt, Snap25, GM19558, Cadps, Igfbp6, Pgam1, Tspyl4, Hycc2,
Mypop, Atp2a2, Hba-a1, Ppp3ca, Peg3, Zranb2, Pcdha10, Selenot, Gpx2, Vwa7, Rnf208, Spats2, Zfp322a, Rbx1, Cycs, Ca2, Erdr1x, Pkm, Ppia, Abl1, Xpr1, Serpini1, Nup50, Aldh3a2, Fh1,
Hgs, Pitpnc1, Eps15, Stmn1, Mef2a, Ubb, Gm10126, Plat, Sprr2g, Sucla2, Cadm1, Ptp4a1, Stmn2, Hif1a, Entpd4, Rab25, Dvl1, Dhrs1, Dnajc8, Zic1, Rpl7, Prnp, Mug3-ps, Ndufs1, Epn1,
Tnfaip2, Eif4a2, Rtn4, Unc5c, Aurkb, Pax4, H3f3a, Rpl3, Ly6c1, Cpe, Mapt, Hprt1, Rsrp1, Il9r, Ndufb5, Scgb1b2, Wdr75, Tnip1, Psmc2, Plp1, Cck, Hspa8, Cdk18, Actr2, Atp1b3,
Prkar1a, Sdhd, Marchf6, Pla2g7, Zfr, Txnrd3, Stt3b, Scn1a, Pkp4, Snhg11, Rnf26, Igf2bp2, Bpnt2, Syt3, Sox10, Ywhah, Hsph1, Sack1h, Gria2, Pgk1, Tax1bp1, Thy1, Rab5a, Hmgn1, Hoxb8,
Eif4ebp2, D12Ertd123e, Krt86, Serinc1, Ift88, Snx6, Hnrnpdl, Srpk3, Polr2m, Timm23, Mobp, Fscn1, Aqp8, Uqcrb, Mir686, Tradd, Rnf11, Kitl, Atp5f1c, Clcn3, Ncdn, Pcp4, Sptbn1, Rps6, Kif5b,
Jkamp, Prkcd, Polr1b, Plk3, Gm11353, Mff, Camk2b, C78859, Pigs, Slc4a4, Ptms, App, Rpl5, Ctnnb1, Nkiras1, Scoc, Btg2, Gpm6b, Cltc, Glrb, Septin7, Atf4, Atp6v1c1, Hsp90b1, Pum2,
Rxrb, LOC674800, Pafah1b1, Bin1, Sprr2j-ps, Ap3d1, Plekha1, Clps, Nicn1, Mc5r, H3f3b, Surf4, Psmd1, Srsf11, Atp6v1a, Vma12, Ank, Ppp2cb, Samd10, Rbbp7, Tlcd4, Aco2, Vapb, Pls3, Ier3,
Fads1, Eef1a2, Ccna2, Ice1, Ddr2, Alx3, Sh3bp1, Atp5f1a, Slc25a36, Emd, Ckb, Ndrg4, Dstn, Tnnt1, Rpl6, Gabarapl1, Gdap1, Tnks2, Arf5, Actr3, Ppid, Slc25a4, Vps41, Homer2, Gsk3a,
Ttc3, Pfn2, Celf4, Or13j1, Ndufa9, Ywhaq, Sec11c, Tff1, Apln, Dlg1, Retreg1, Chd4, Sfrp2, Cps1, Hnrnph1, Gm11847, Zmiz2, Lrpprc, Arl2bp, Sema4f, Prdx6, Slc12a2, Vmp1, Hoxa13, Rmnd5a,
Scn1b, Nptn, Sumo3, Mef2d, Mbp, Rps3a1, Stat5a, Rnasek, Calm2, Hpcal1, Aldh1a1, Nckap1, Sprr2e, Dnaja1, Gm9222, Dhps, Emp3, Gm10845, Exosc8, Oc90, Qki, Tpi1, Pdzk1ip1, Atp5c1-ps, Drc5,
Vps4a, Prmt2ip, Calm1, Ndrg2, Mapk10, Ahcyl1, Jarid2, Rtn1, Gpr12, Gdi1, Matr3, Nek7, Npm1, Jtb, Hsp90aa1, Pclo, Mogs, Ndfip1, Dnm1, Herc1, Mfge8, Yipf3, Efnb3, Uqcrc2, Ackr4,
Tmem165, Dld, Tmem205, Gabbr1, Msl1, Egln2, Atp6v1d, Mtpn, Josd2, Cntn1, Rpia, Gabrb1, Ppl, Cdc50a, Rflnb, Arglu1, Ankrd10, Scamp1, Ndufb3, Unc50, Scg2, Mycbp2, Casq1, Ppp2ca, Bcar1,
Akr1a1, Adarb1

Set: Lipopolysaccharide 11970143 mouse GSE367 sample 3657
Study: GSE367
